# 24 Recovery Methionine Restriction GSE138574 1

Organism: Homo sapiens
Source: Enrichr library RNAseq Automatic GEO Signatures Human
Set type: genes differentially expressed between conditions of a GEO RNA-seq study

Up-regulated or higher (250):
ABCF2, AC010970.2, ADGRG6, AGPAT5, AHCY, AJUBA, AKAP12, ALYREF, AMOTL2, ANXA1, APRT, ARHGAP11A, ARPC4, ATAD3B, ATF4, ATP5F1B, ATP5F1E, ATP5MK, ATP5PB, AXL, BCCIP, BMI1, BMP4, BTF3, C1QBP,
CALR, CAPNS1, CCN1, CCT7, CDK2AP1, CDK4, CHCHD2, CLNS1A, COX4I1, COX6C, CTCF, DAZAP1, DDX42, DDX56, DKK1, DUSP5, EBNA1BP2, EEF1A2, EEF1B2, EEF1D, EEF1G, EGR1, EIF2S2, EIF3B, EIF3C,
EIF3K, EIF4A1, EIF4G2, EIF5, EIF5A, ERF, ERRFI1, ETF1, ETFB, FAU, FEM1A, FNBP4, FOSL1, GADD45B, GADD45GIP1, GARS1, GDAP1, GEMIN4, GMEB1, GPATCH4, GRPEL1, GRWD1, GTF3C6, H1-0, H1-10,
H2AX, H2AZ1, HDGF, HIGD1A, HMGB1, HMGB2, HMGN1, HMGN2, HNRNPA0, HNRNPC, HNRNPDL, HNRNPF, HNRNPR, HSP90AB1, HSP90B1, HSPD1, IER3, IFRD2, ILF3, IRS1, ISG15, ITPRID2, LAMA5, LDHA, LDHB,
LTV1, MAP2K3, MAT2A, METTL16, MRGBP, MRPL12, MRPL4, MRPS7, MSX1, MTRNR2L1, MTRNR2L12, MYC, NAB2, NDUFA6, NDUFB8, NDUFB9, NECTIN3, NIP7, NME1, NME2, NOB1, NOLC1, NOP2, NOP56, NR1D2,
NSUN2, NT5C, NTMT1, NUCLEOLIN, ODC1, OGA, PABPN1, PAICS, PCBP1, PCBP2, PDAP1, PDP1, PER1, PES1, PGAM1, PGK1, PHB1, PHB2, POLR2E, POLR2L, POP1, PPAN, PPIA, PPP1R8, PRDX1,
PRDX2, PRDX3, PRDX6, PRMT1, PSMA4, PSMD8, PSME3, PUF60, PUM3, PYCR1, RABGGTB, RACK1, RAD23B, RBM12, RBM12B, RBM3, RBMX, RCC1, RHOA, RHOB, RIOK1, RPL11, RPL12, RPL13, RPL14,
RPL19, RPL21, RPL27A, RPL28, RPL30, RPL32, RPL39, RPL6, RPL7, RPL7L1, RPL8, RPL9, RPLP1, RPLP2, RPS15, RPS20, RPS21, RPS24, RPS3, RPS3A, RPS5, RPS7, RPSA, RRP1, RRP7A,
RRS1, S100A10, SERPINE1, SET, SGTA, SHC1, SKA2, SLC25A6, SLC2A1, SLC2A3, SLC39A14, SLC3A2, SLC5A6, SLC7A5, SLTM, SNRPD2, SRF, SRSF2, SSRP1, STMN3, STOML2, STUM, TADA3, TAF1D, TARS1,
TIMM44, TIMM50, TMPO, TNFRSF12A, TNPO2, TOMM22, TOMM40, TPI1, TSR1, TUBA1B, TUBB, TUBB4B, TXNDC5, U2AF2, UBA52, UBB, UGCG, UQCRQ, USP7, UTP18, WDR43, XRCC6, YARS1, YBX1, YWHAE

Down-regulated or lower (250):
ABCA2, ABCC3, ABHD3, ABLIM3, ACACA, ACLY, ADAM19, ADAMTS14, ADAMTS7, ADGRB2, ADGRG1, ADIRF, AHCYL1, AHNAK2, ALAS1, ALDH1A3, ALDH3B1, ANO9, ANTXR1, ANXA2, AP2B1, ATL3, ATP2A3, ATP6V0A1, ATP8B2,
ATP9A, B3GALT5, BACE2, BAG3, BBX, BTBD2, BTG2, CAST, CD109, CD44, CD47, CDC42BPG, CDH3, CDKN1A, CELSR2, CERCAM, CERK, CHDH, CMTM4, COL13A1, CPE, CPNE2, CR2, CRABP2, CRYBG1,
CTTN, CXCL16, CYBRD1, CYFIP2, DBNDD1, DCBLD2, DHCR24, DHCR7, DHFR, DHRS2, DHRS3, DMPK, DMTN, DNAJC10, DOC2B, DTX3L, EGFR, EIF2AK2, ELOVL5, EMP2, EPAS1, EPHB2, ESPN, FADS1, FADS2,
FAM131C, FASN, FDFT1, FSTL1, FSTL3, FTH1, FTL, GAA, GALNT12, GALNT18, GALNT5, GDA, GDF15, GJB2, GNG12, GNG7, GPR161, GPSM1, H1-2, H2AC19, HBE1, HMGCS1, HOXB6, HR, HSPG2,
ID1, ID3, IDH1, IDH2, IDI1, IGFBP6, INSIG1, ISYNA1, ITGA3, ITGB4, JUP, KCNC4, KREMEN1, KRT19, KRT7, KRT8, KRT80, KRT81, LARP6, LDLR, LGALS3BP, LLGL2, LPCAT3, LPP, LRBA,
LRP5, LRP8, LSS, LTBP3, LTBP4, MAL2, MANBA, MAP2, MARVELD1, MBP, MCAM, MEF2C, MEGF6, MELTF, MGAT4B, MGLL, MLXIPL, MMP17, MSMO1, MT-CO1, MT-ND4, MT2A, MUC3A, MVD, MVP,
MYO1D, MYO1E, MYRF, NBEAL2, NEURL1B, NFIX, NHERF2, NIBAN1, NLGN2, NOTCH3, NPNT, NPTXR, NUP210, OLFML2A, OSBPL10, PACS1, PACS2, PALLD, PAPSS2, PARVB, PCDH1, PCSK9, PEG10, PERP, PFN2,
PGM1, PIK3R2, PITPNM1, PKN1, PLD3, PLEKHA2, PODXL, PPP1R14C, PRSS23, PSAP, PTPRU, PYGL, RAB26, RAB31, RBBP4, RBL2, RBP1, REEP3, REEP6, RFLNB, RHOBTB3, RHPN1, RIN3, RIPOR1, RNF213,
RRBP1, S100A6, SCD, SCNN1A, SDC3, SEL1L3, SEPTIN8, SEPTIN9, SERPINB5, SH3PXD2A, SH3PXD2B, SKAP2, SLC1A1, SLC1A3, SLC25A1, SLC39A8, SLC6A17, SLC6A6, SMAD6, SOX9, SPEG, SPEN, SQSTM1, SREBF2, SSR1,
STARD4, STXBP1, SYNPO, TAPBP, TIMP2, TLN2, TMEM14A, TMOD2, TMSB10, TMSB4X, TNIK, TNK2, TP53I11, TPM4, TRIM2, TRNP1, TSPAN18, TST, TTC19, UBASH3B, USP13, VGF, WASHC5, ZBTB4, ZMIZ2

Study: GSE138574
